CPC006 VCAP 6H-retinoic acid-40.0
Homo sapiens, Enrichr library LINCS L1000 Chem Pert

Set type: genes differentially expressed after treatment with a drug or compound
Resource: https://clue.io/

Up-regulated or higher (69):
AASS, ABAT, ABCA1, ABI2, ADAMTS7, AGRN, AK2, AMT, AMZ2, APBB2, APEH, ATN1, ATP5MJ, C2orf68, CACNA1I, CALU, CCL17, CCR9, CD84, CEP76, CLN3, COIL, COL10A1, CPD, CRELD2,
DBP, DDB1, DICER1, DTL, EP300, FKBP1A, FLJ42627, FN1, GABRR2, GOLGA2, GTF2E2, GTPBP8, GYG2, HADHA, HSP90B1, INVS, IQGAP1, ITGB5, JMJD7, KANSL1L, KAT7, KAT8, KHDRBS3, KLF3-AS1, KRT31,
MEST, MSX1, PLCE1, PLEKHH3, PPP2R5B, PRPF18, PRY, PTK2B, RETREG2, RGS5, RNF34, SYNGR3, TCF12, TGFB2, TMEM97, VAMP2, WWOX, XK, ZNF512B

Down-regulated or lower (31):
- ZSCAN16 (zinc finger and SCAN domain containing 16)
- STXBP1 (syntaxin binding protein 1)
- NUS1P3 (NUS1 pseudogene 3)
- AKR1C1 (aldo-keto reductase family 1 member C1)
- CALY (calcyon neuron specific vesicular protein)
- ARL4A (ARF like GTPase 4A)
- AGPAT1 (1-acylglycerol-3-phosphate O-acyltransferase 1)
- CLINT1 (clathrin interactor 1)
- GABBR1 (gamma-aminobutyric acid type B receptor subunit 1)
- ERVMER34-1 (endogenous retrovirus group MER34 member 1, envelope)
- VAT1 (vesicle amine transport 1)
- BRD3OS (BRD3 opposite strand)
- RECK (reversion inducing cysteine rich protein with kazal motifs)
- IL1R1 (interleukin 1 receptor type 1)
- MMP1 (matrix metallopeptidase 1)
- ATF4 (activating transcription factor 4)
- ATP6V0E1 (ATPase H+ transporting V0 subunit e1)
- ZNHIT2 (zinc finger HIT-type containing 2)
- ZYX (zyxin)
- HDC (histidine decarboxylase)
- DLGAP1 (DLG associated protein 1)
- ZNHIT6 (zinc finger HIT-type containing 6)
- ETF1 (eukaryotic translation termination factor 1)
- ZZEF1 (zinc finger ZZ-type and EF-hand domain containing 1)
- BBS7 (Bardet-Biedl syndrome 7)
- ELAVL2 (ELAV like RNA binding protein 2)
- RASGRF1 (Ras protein specific guanine nucleotide releasing factor 1)
- ZNF79 (zinc finger protein 79)
- ZSCAN12 (zinc finger and SCAN domain containing 12)
- INTS3 (integrator complex subunit 3)
- DNAH3 (dynein axonemal heavy chain 3)
